# Pasireotide (acetate)_NCI-H2122

Organism: Homo sapiens
Source: Harmonizome dataset Tahoe Therapeutics Tahoe 100M Perturbation Atlas
Set type: drug perturbation
Association: gene-drug perturbation associations by differential expression of gene following drug perturbation
Measurement: gene expression by RNA-seq

Pasireotide (acetate) perturbation in NCI-H2122 cell line (Tahoe Therapeutics)

Increased expression (100):
LOC102724023, TXNRD1, DSCAM, ASPH, GPBP1, NAMPT, EFNA5, OGA, ZSWIM6, KYNU, DENND5B, DYRK1A, ATXN1, KMT2E, USP34, AKAP9, PRKCA, ERC2, TRIO, ELL2, ASAP1, NIPBL, RPS12, ARHGAP21, RICTOR,
LPP, STAT1, ASCC3, MAN1A2, MAN2A1, HERC4, ZBTB20, MTUS1, FOXJ3, PABPC1, ERBB4, TJP1, SOS1, MAPK8, SFPQ, UBE2E2, TEAD1, CTNNB1, CALM2, VIM, TMSB10, TMSB4X, NCKAP1, WAC, UBR5,
SH3D19, ANKIB1, SBF2, DST, PTPRM, PITPNC1, HIVEP2, ROCK1, ARHGAP5, GRAMD1B, SAMD12, ITPRID2, KMT2A, RPS3, SLC38A2, YY1AP1, DDX17, ABL2, EGLN1, GBE1, KANSL1, LMTK2, CENPF, AKAP13, VTI1A,
ZMYM2, EIF3A, ACTR2, FBXO32, SYNRG, CCDC47, TUSC3, EEF1A1, THOC2, SRGAP1, SRRM1, NR6A1, PTPRA, DCBLD2, RBM39, NCOR1, FGD4, RABGAP1L, WDFY3, EXOC6B, CERT1, PUM1, BTBD9, FNDC3B, RBM25

Decreased expression (100):
CEMIP, ATP2C2, GRB10, ITGA2, MYO1E, ANXA2, BACE2, HSP90B1, SAMD4A, CMIP, PLAUR, ERO1A, LAMB3, MDM2, RAB11FIP1, MUC16, HSP90AA1, KRT17, LAMC2, IFIH1, LMO7, SGMS2, INPP4B, TPT1, CATSPERB,
PDE4D, CEACAM5, BMAL2, SVIL, F3, PATJ, GLUL, PELI1, FTH1, PAG1, SLC24A3, RBM47, HSPA5, BTG1, YME1L1, CPEB3, JUP, SDCBP2, MEF2A, TC2N, KDM4B, VCL, GPRC5A, GPC6, MAP4K5,
MRPS6, PHLDA1, FRMD6, WASL, SETX, SEMA3C, AKAP12, PTPN12, RESF1, EXT1, LGALS3, TJP2, FOXO1, RREB1, SH3KBP1, OXR1, ZNF217, TMCC3, MRTFA, SLC35A3, ACTG1, ZBTB43, WNT9A, CD55, WDR26,
OFD1, REL, ERBB3, ANTXR2, ETV3, SAMD5, SUCO, STEAP4, PALLD, IRF6, CAPN2, SLC6A14, PTPRD, IQGAP1, ANKRD36C, EGR1, PRELID2, TMEM165, SMOC1, HNRNPU, OSBPL3, ETV6, PICALM, GNAQ, KDM7A
